Organism: Homo sapiens
Source: Harmonizome dataset CM4AI KOLF21J CRISPRi Gene Perturbation Atlas
Set type: gene perturbation
Association: gene-gene perturbation associations by differential expression of gene A following perturbation of gene B
Measurement: gene expression by RNA-seq

Increased expression (237):
NPIPA7, PABPC4L, CARD6, BEAN1, VTCN1, NR4A3, CXCL16, RERGL, PAX6, TLR7, GPR83, C10orf90, HCK, ADGRG3, ALOX15B, TMIE, C11orf96, KRT17, TSHZ1, LOC124906010, CHTF8, CD1D, SHKBP1, DNASE1L2, IGFL3,
PKP1, TNNI2, BSND, SLC35G5, CELF3, NANOS3, TSGA13, HES7, TGIF2LX, CDKN2B, NAA11, DAPP1, TAS2R19, TP53TG5, KLLN, TNFSF4, PRR29, EVPL, NLRP3, S100A2, UBE2U, GJB3, C12orf71, FFAR4, LILRB3,
KCNRG, CA6, OTUD6A, FAM221B, TMEM132C, SMOC1, SMIM32, PROP1, BEND2, ADGRG7, TMPRSS6, TMEM40, C10orf53, LY6H, HTR3E, ABCA8, GBP6, ARX, FAM240A, CIMAP1B, H4C12, RHEX, STPG3, CFAP119, TBXT,
PLAAT2, CCN3, OSTN, SLC22A8, NDP, SPMAP1, TSGA10IP, TNFRSF19, ITK, CLDN9, OR2A5, DNAI2, FPR2, FPR1, UROC1, NPIPB9, HNF1B, GDF7, CLDN22, NPFF, PIWIL1, TBX3, IL5, IL6, LRIT3,
PDILT, PALMD, CETP, TRPM8, ENTPD3, PCDHGA4, SYTL3, TEX35, SHISA8, EVPLL, PLEKHS1, ISLR, VWA7, IL1A, POU5F1, TAF7L, PKDREJ, GAL3ST2, GFI1B, LCNL1, CST9, ZMYND15, CD177, HHATL, ADAMDEC1,
ERICH6B, CSTA, LPAR5, TDRD10, GCM1, PCDH12, TCN1, SLC38A3, CD226, LHX9, LHX2, DBH, CLEC4A, CD28, DHRS9, SNAI2, MOBP, CYSRT1, SMCO3, SIDT1, NLRP5, TGM5, GPRC5D, KLK14, LANCL3,
IGF2, SPATA9, MESP1, ZC3H12D, RNASE6, SMIM17, PRSS33, RAB7B, SYT14, FOLR1, CCDC163, ENKD1, CCN1, SMIM36, COX6C, TRUB2, DDX25, MAPKAP1, THAP7, ZC2HC1A, ORAI1, ABCB8, NAPRT, RIOK2, TMEM191C,
PGA5, IFT22, SRGAP1, PCSK6, GNAT2, ATOH7, POLR1F, TGDS, LKAAEAR1, AIFM3, ALDH9A1, CDON, TSLP, BHLHE40, PLXNA3, ZNF106, SUSD2, AMDHD1, SDHC, CDPF1, NPHP4, ZNF30, SMC6, RWDD2A, KXD1,
JPT1, MYOZ3, RABL3, PIGBOS1, STX3, NCK2, HIPK3, TMEM74, PLCXD2, BNIP3, CDC123, SPN, LRRC36, MUC16, NELL1, C1orf202, PCDHGC3, C9orf43, DSC2, CYP2J2, RGS6, TMEM250, SLC25A48, NKIRAS1, SCGB3A2,
HOOK2, SLC37A1, FOXRED1, KLF10, WASHC5, RAC3, TMEM37, NMT1, KEAP1, KLHL3, PRLR, G2E3

Decreased expression (111):
RASGRP4, ADORA1, ZNF763, ZNF230, DCST2, TTLL10, ZNF528, ERAS, WSCD2, SRRM5, PIWIL3, S100A14, BTNL8, LOC105378220, NDRG1, BTLA, LGALS4, TTLL9, OR6A2, MMP10, SDSL, VRK3, FCRL5, GYPE, UTS2,
RTBDN, PABPC1L2A, EPOP, LY96, SMIM41, PCDHA13, GCNA, KCNA3, BAHCC1, CSAG3, ALX1, F2RL2, ESPNL, ASIC4, DRC1, SLC22A2, LRRIQ3, ESYT1, TNFAIP6, HTR1A, ZNF454, ATF2, SCAI, TIGD7, FSTL3,
ZEB1, CYBC1, JMJD1C, TM7SF3, DVL2, KAT14, HIPK1, FBXO9, SYTL2, ENTPD2, ELMOD1, INHBE, ARF3, FXR2, PRMT5, CD36, RTP1, NBDY, GMPPA, HSPG2, TMEM121B, KCNIP3, JPH2, PRMT3, GPR87,
ANKRD23, PCDHB16, CACNA1F, SERTAD4, COPS6, CIMAP3, WNK3, ARRDC3, ZNF135, ELOVL7, BLVRB, PARPBP, HSPA12A, CCDC134, TBL2, GFM2, DDX49, GID8, KCTD13, FABP3, LCN2, NAT1, DKK2, SCARF1, CTNNA1,
PPP6R1, ZNF730, LPAR4, TMEM184B, UNC79, GLIPR1L1, TMEM259, FOS, CIC, H2AC6, VPS72

Set: PRDM16
PR domain containing 16. The reciprocal translocation t(1;3)(p36;q21) occurs in a subset of myelodysplastic syndrome (MDS) and acute myeloid leukemia (AML). This gene is located near the 1p36.3 breakpoint and has been shown to be specifically expressed in the t(1:3)(p36,q21)-positive MDS/AML. The protein encoded by this gene is a zinc finger transcription factor and contains an N-terminal PR domain. The translocation results in the overexpression of a truncated version of this protein that lacks the PR domain, which may play an important role in the pathogenesis of MDS and AML. Alternatively spliced transcript variants encoding distinct isoforms have been reported. [provided by RefSeq, Jul 2008] (NCBI Entrez Gene Database, 63976)
